Organism: Mus musculus
Source: Enrichr library RNA-Seq Disease Gene and Drug Signatures from GEO
Set type: genes differentially expressed between conditions of a GEO RNA-seq study
Resource: http://www.ncbi.nlm.nih.gov/geo/

Up-regulated or higher (495):
Hcfc1, Hsp90ab1, Smarca4, Eef1b2, Lmnb2, Hnrnpm, Cand1, Ywhab, Myh9, Ran, Hmgb2, Ctsl, Ube2s, Srsf1, Itm2a, Polr2m, Ugdh, Srsf2, Prdx2, Purb, Paics, Ptma, Rps20, Cct7, Rsl1d1,
Clic4, Ubb, Eef1a1, Rbm3, Olfm1, Sox4, Cdkn1c, Hnrnpa1, Eif2s2, Rbbp7, Arhgef2, Pnma8b, Ptk7, Cnn3, Nopchap1, Sema3e, Ddr2, Trp53, Vim, Ppp1r14b, Rpl23, Ctnnb1, Hmga1, Impdh2, Top2a,
Eprs1, Ccnb1, Hnrnpc, Pck2, Rpl13a, Rps19, Cd44, Rpl21, Nap1l1, Bcar1, Rcc2, Serpinf1, Tcp1, Eif5, Tubb2a, Rpl19, Calm2, Pabpc1, Rps28, Rps8, Rps12-ps3, Cse1l, Fam8a1, Rps3a1, Gm12918,
Nrk, Dnmt1, Myog, Fkbp4, C1qtnf3, Cdh15, Pfn1, Rack1, Actr3, Srsf5, Stmn1, Snd1, Iars1, Tubb6, Ppib, Armcx2, Rpl18a, Fads3, Lmnb1, Rpl4, Supt16, Dpysl3, Tmbim6, Cttn, Eif4g1,
Sytl2, Calm3, Rps26, Ccn4, Ccnd3, Id2, Snx1, Dhx15, Bcat1, Sf3b1, Ctdsp2, Lgals1, Fscn1, Rps6-ps4, Psip1, Mlf2, Syncrip, Gm29216, Trim28, G3bp1, Txn1, Tra2b, Pcbp1, Nars1, Peg10,
Ahcyl, Gpt2, Ewsr1, Tuba1b, Hnrnpa3, Smarca5, Six1, Rpl36a, Rpl7a, Cox8a, Ptgfrn, Plagl1, Ppia, Ddx5, Tpx2, Oaz1, Nono, Btf3, Ftl1, Myod1, Atxn2l, Marcksl1, Rad23b, Rpl26, Cyc1,
Gdi2, Phgdh, Serpinh1, Hnrnpul1, Hspa9, Rpl34, Ckap5, Atp1a1, Gm5641, Lrrc17, Rps11, Rps18, Rpl9, Pcbp4, Aldh18a1, Spp1, Coro1c, Atp5f1b, Papola, Cdon, Rpl27a, Hnrnpa0, Rpl31, Ilf3, Mcm7,
Actb, Stip1, Col5a1, Gars1, Rpl10, Igfbp5, Gm7336, Rps25, Tcea1, Mrfap1, Ywhae, Ppp1ca, Maged1, Stam, Rps12, Rpl28, Cdc20, Slc7a5, Rps27a, Rps23, Rbbp4, Nedd4, Tubb4b, Slc25a39, Arl6ip1,
Celf2, Cct5, Sqstm1, Hnrnpk, Set, Adgre5, Tnpo1, Vasp, Rtn4, Zyx, Fgfr4, Nop56, Hnrnpl, Rpl3, Rps29, Ybx1, Xpot, Rac1, Anxa6, Cnot6l, Gnb1, Serbp1, Mob1a, Clcn5, Gnas,
Asns, Tars1, Eif4a1, Uba52, Morf4l2, Ssr1, Atp6-ps, Actg1, U2af2, App, Rpl6, Lamb1, Cnot6, Ptms, Ywhaq, Atp5f1a, Rps16, Pcbp2, Npm1, Srsf6, Ppp2r1a, Cct8, Rps5, Ccni, Rpl30,
Pkm, Slc38a2, Prkar1a, Myl12a, Marcks, Ubc, Lars1, Mybbp1a, Tmsb4x, Atf5, Ywhag, Mki67, Ugcg, Eef2, Rps6, Dlst, Ipo5, Hmgn1, Cnn2, Parm1, Ssrp1, Ptbp3, Rpl32, Eif4ebp1, Ctnnd1,
Cct4, Dek, Hsp90aa1, Grb10, Cct3, C1qbp, Numa1, Hdgf, Gm15459, Mat2a, Rpl7, Gm7536, Snx5, Uba52rt, Rpl11, Rpl8, Slc25a5, Pa2g4, Ptbp1, Kpnb1, Igfbp3, Rpl36, Etf1, Hnrnph1, Cd82,
Tardbp, Aars1, Ddx21, Slc6a6, Capns1, Sh3bgrl, Dhx9, Scd2, Mbnl2, Eif4h, Ganab, Lrrc59, H2az1, Rps9, Eif3d, Col3a1, Rps24, Hspd1, Eef1g, Kank2, Sorcs2, Eif4g2, Vcp, Rpl37a, Mapk1ip1l,
Rpl41, Atf4, Anp32e, Col4a1, Rrm2, Arf4, Fus, Ranbp1, Gm8730, Mthfd2, Rplp2, Ncapd2, Eif3a, Matr3, Polr2a, Sfpq, H3f3b, Tuba1a, Eif5a, Khdrbs1, Lonp1, Eif4e, Hnrnpab, Ap2m1, Hmgn2,
Glipr2, Olfml2b, Lmna, Anapc5, Csrp1, Notch3, Rps17, Tubb5, Rpl23a, Rnps1, Slc7a1, Col5a2, Gapdh, Brd2, Sf1, Rps10, Mdh2, Plxna1, Rpsa, Ccng1, Gm15387, Ghitm, Rpl24, Azin1, Gm15500,
Gm10275, Rpl13, Cald1, Ube2i, Eif1, Srebf2, Pcdhgc3, Rpl10a, Rpl10a-ps1, Rpn2, Cdk2ap1, Vars1, Uhrf1, Akr1a1, Tuba1c, Lgals3, Smc4, Bzw1, Tpm4, Msn, Eif3c, Epb41l2, Prmt1, Ppp1r15a, Ywhaz, Tjp1,
Hnrnpu, Rad21, Hnrnpf, Slf2, Ccna2, Arf1, Rplp1, Phf10, Rdx, Sema6a, Postn, Nucks1, Cfl1, Rplp0, Hif1a, Thrap3, Prpf8, Anp32b, Rps13, Sparc, Lsm14a, Uba1, Tagln2, Rpl29, Mest,
Flna, Srsf3, Ddr1, H3f3a, Slc29a1, Txnrd1, Cdk4, Aldh1l2, Prdx6, Trib3, Kpna2rt, Shmt2, Col18a1, Hnrnpdl, Ssr3, Rps15a, Rpl12, Rps15, Eif3b, Prdx1, Fam120a, Rpl15, Eif4b, Tcf12, Psat1,
Anxa2, Prep, Rpl10-ps3, Picalm, Sec61a1, Rps3, Atp5po, Prrc2a, Ddx3x, Ddx39b, Gm10123, Nucleolin, Tpm3, Sdc3, Rpl17, Rps4x, Hnrnpa2b1, Cct2, Pcna, Ppp2ca, Rpl14, Rps2, Robo1, Id3, Acta2,
Cs, Akr1b1, Hnrnpd, Tcof1, Tmpo, Iqgap1, Wars1, Rbm24, Wasf2, Caprin1, Tomm70a, Hmgb1, Errfi1, P4hb, Sash1, Arhgdia, Slc3a2, Rpl18, Peg3

Down-regulated or lower (499):
Cacng1, Klhl40, Nes, Coro6, Atp6v1g1, Ryr1, Ugp2, Cpne2, Trio, Csrp3, Usp28, Cab39, Capn3, Ltbp1, Pbxip1, Jph2, Sec14l1, Kpna1, Trp53inp2, Pgm5, Nfat5, Gprc5b, Reep5, Scn4a, Dusp3,
Mcu, Nr3c1, Tpm2, Gan, Stk17b, Runx1, Armcx3, Usp47, Tmem184b, Syne1, Tns1, Hmga2, 3425401B19Rik, Tmem182, Atp2a1, Camk2a, Pygm, Bex1, Alpk3, Amotl1, Popdc3, Gadd45a, Hspa8, Cacna1s, Synj2,
Golga4, Stim1, Tmem38b, Ephb3, Cxcl12, Capn1, Akap6, Pdia6, Trim54, Serpine1, Dusp4, mt-Co2, Lmo7, Arrdc3, Coq8a, Gm13456, Npnt, Macf1, Synpo2l, Fyn, Apln, Laptm4a, Tef, Ccnd2, Tnnt1,
Gm9385, Fnip1, Cfl2, Slc4a7, Pfkm, Myh3, Atp1b1, Usp13, Mtcl1, Myl4, Hipk2, Tpm1, Ankrd2, Mylk4, Gm28438, Kidins220, Tnnt2, Acsl3, Loxl1, Smpx, Afap1l1, Fyco1, Mef2c, Mb, Enah,
Capn6, Fn1, Flnc, Btbd1, Bhlhe41, Xirp1, Scn5a, Ptpn21, Gm10359, Adss1, Trim35, Il6st, Ppp1r14c, Gja5, Lrp1, Acsl1, Myh4, Sel1l, Ablim3, Chrna1, Ppfibp1, Obscn, Srgap3, Dip2c, Myh7b,
Nuak1, Alcam, Klc1, Ncam1, Pgam2, Ahnak2, Cd164, Tgfb3, Itgb4, Igfn1, Hspb8, Angptl2, Rpl14-ps1, Tom1, Itpr3, Ldb3, Myoz2, Edem3, Neurl1a, Mdh1, Fxyd6, Trdn, Gyg1, Rap1gap2, Ppp1r12b,
Hsph1, Ccnd1, Hspa5, Tnnc2, Casq2, Gys1, Pdk1, Tnnc1, mt-Cytb, Srgap1, Dysf, Hif1an, Shisa2, Des, Dlgap4, Lmod2, Mib1, Tln1, Ank, Myot, Fem1a, mt-Atp6, RP23-145I16, Kdm7a, Wfs1,
Pacsin3, Ogt, Baiap2l1, Lrrfip1, Palld, Tm6sf1, Slc25a37, Dclk1, Usp24, Bsg, Ammecr1, Art1, Sptbn1, Erbb2, Samd4, Apc, Sypl2, Galnt17, Pdp1, Chrng, Dmd, Peak1, Nrap, Tmsb10, Fhod3,
Slc5a3, Fndc3a, Cdh13, Klhl41, Kif5b, Dyrk2, Sorbs2, Ldha, Flcn, Cacna2d1, Ccdc141, Taok1, Cryab, Cd81, Fxr1, Chrnd, Fabp3, Ctsd, Nav2, Ano5, Dlk1, Ppm1b, Pip4k2b, Sspn, Tnnt3,
Ttc9, Nbeal1, Tmf1, Kif1b, Gm4366, Acta1, Lpgat1, Ilrun, Tspan3, Ankrd23, Pip4p2, Tnni1, Pde4dip, Smyd1, Irs1, Nid2, Prkaa2, Lox, Xirp2, Nudt4, Hrc, Neb, Col25a1, Sgcg, Trim55,
Sypl1, Ubr3, Actc1, mt-Co3, Tor3a, Ankrd50, Plekhh1, Mmp15, Myom1, Gprc5c, Ivns1abp, Myl6b, Slain2, Strn3, Sort1, Pcgf3, Jup, Tnc, Thbs1, Bin1, Itpripl2, Zfp568, Kcnn3, Ehd4, Nexn,
Erbb3, Klhl30, Ptprf, Gm12671, Myo1c, Klhl24, Myh6, mt-Co1, Ipo7, Dag1, Ehbp1l1, Trim72, mt-Nd2, mt-Nd6, Myh7, Neo1, Pdlim3, Ppm1l, Aldoa, Dpep1, Insr, Dnajb4, Cacnb1, Otud4, mt-Nd5,
Igf2, Itgb1, Mdm2, Tbc1d1, Pfkl, AI464131, Trim63, mt-Nd1, Aif1l, Gm15542, Bgn, Prepl, Styxl2, Cdv3, Sh3glb1, Jph1, Psme4, Wdr26, Myom2, Mybpc1, Ttn, Dnajb11, H1f2, Itga5, Glg1,
Hspb7, Musk, Lgmn, Mfhas1, Nptx1, Pacs2, Synpo2, Pacsin2, Tpt1-ps3, Timp2, Dst, Hsp90b1, Cpd, Itgav, Gpc1, Vcl, Arfgef1, Brwd1, Wwtr1, Utrn, Mymk, Speg, Lamp1, Mypn, Tnni2,
Bod1, mt-Nd4, Hjv, Adam19, Gm28661, Emp2, Sntb1, Tpi1, Ranbp2, Bhlhe40, Zim1, Eno3, Bnip3, Gpi1, Calr, Ckm, B3galt2, Ak1, GM20721, Micu1, Arl6ip5, Pxn, Rpl39-ps1, Myo10, Gm28439,
Gns, Gnpat, Eif4a2, Gm9794, Casq1, Tbx15, Atp1a2, Klhl31, Lmod3, Atp2a2, Actn3, Spag9, Zbtb20, Mospd1, Mybph, Reep1, Rock2, Ube2h, Lnpep, Cdkn1a, Anxa11, Myo18b, Otud7b, Ca8, Cpeb4,
Myh1, Prob1, Ago2, Filip1, Myom3, Ablim1, Serpinb6a, Slitrk4, Agl, Ccn1, Pkhd1, Cap2, Arhgap28, Mtor, Prune1, Rasa1, Tead1, Nceh1, Ablim2, Camk2d, Bcl6, Bag1, Tceal7, Inpp4b, Tmem38a,
Clock, Inppl1, Emp1, Igf2r, Ahnak, Mylpf, Ppp2r3a, Rc3h2, Plec, Cav3, Phc3, Itgb1bp2, Mustn1, Clasp1, Setd7, Atp13a3, Lmcd1, Actn2, Samd8, Cers6, Arpp21, Myh8, Sel1l3, Rnf11, Srl,
Zfp106, Whrn, Cog4, Jam2, Slc27a1, Pals1, Acadl, Cpeb2, Akap13, Tbc1d8, Lars2, Fam78a, Phkb, Pja2, Hectd1, Unc45b, Mef2d, Myl1, Ankrd1, Zdbf2, Myo18a, H2bc4, Dtna, mt-Nd4l, P4ha1,
Pdia4, Txlnb, Fhl1, Dcaf6, Arhgap10, Fst, Cavin4, Atp9a, Fgf21, Tulp4, Tead4, Itgb6, Eda2r, Flnb, Gm5537, Wnk1, Obsl1, Hspb2, Rhoq, Tcap, Dgkd, Frem2, Fbln2, Riok3

Gene set: Barx2 Skeletal muscle (primary myoblasts) knockout GSE53398
Study: GSE53398
